Organism: Homo sapiens
Source: Enrichr library HDSigDB Human 2021
Set type: gene signatures collected for Huntington's disease research
Resource: https://www.hdinhd.org/

Genes (1621):
DCUN1D5 CNOT11 MYADM ZNRF2 PEBP1 BGN KLK1 LYZL6 SULT1A4 CMTM8 CA7 SLC29A4 USP3 IGKV4-1 KLHL21 FGF18 RRP1B CCNB2 SIN3A WDR59 TPTEP2-CSNK1E GJC1 RTN4RL1 CAMTA2 CDK3
NFKBIZ MGST3 POFUT4 TLCD3B CAST UTP18 NIM1K SOX11 KLHL40 PANX1 ACAD8 PF4 TLR7 OSBPL11 CSRNP1 PCLO CYP2C18 CIB1 ABHD10 ST6GALNAC2 H2AJ RP9 OR10AD1 PDF FBXO9
PGD ANKRD9 ADIPOR2 GRIP2 APEX1 LBR PCBP3 ZIC1 VWC2 YDJC LHX6 PIGQ KBTBD4 SLC35E4 CDC42EP3 LDHD ADAM11 RAB42 FZD2 GPR61 INCENP KIF27 PF4V1 FAM107A ENDOD1
BCKDHB DEAF1 CNOT6L VPS45 ANKRD37 PLXNB1 MTMR4 CBR1 MT2A HNRNPU ACAT2 SNAP47 NT5DC3 OSBPL2 LAMC3 ETS2 RGS19 KLHL27 TUBB3 ELOB UVRAG DYM COX7A2 FARP1 FBH1
RUNX1T1 ADAMTSL2 ARHGEF3 RBM15 URGCP PHKA1 ABHD14A NTN1 KRTAP8-1 TMEM64 NRIP3 GGA2 CHST2 DCBLD1 CHD1 PTGES2 MAP2K5 DYRK1A MYO1C ZNF593 APLF RPL37A TPGS2 SMYD2 NANOS1
KSR1 NDUFB11 ZFAND5 HM13 STMN3 FRAT2 CCNYL1 AVPI1 ERO1B SESN1 RPL37AP8 VIPR2 UBALD2 AMHR2 ARMCX2 ARHGEF25 SPATA13 PAQR5 SIGMAR1 TBC1D1 FSD1 ABT1 BAG1 NISCH TRIB1
TLE1 CCDC141 UTP25 SNX16 PCF11 KRT12 TPST2 LRRC8A OPHN1 FABP3 MLX NR4A3 POGLUT2 CMC2 HADHB NFATC2 CXCL14 INPP4B SFRP5 SLC38A10 ATP6V0E1 RAD50 RAI14 RAB11FIP5 BRINP3
MIS18A RFXAP XIST SIRAL1 KLF10 UCK2 EPHA7 SLC33A2 VSTM2B PAPOLA TMCC2 EHBP1 DPP10 LIMD2 CNOT4 DBP ACYP1 ST6GALNAC4 SRF SLC27A2 TM2D2 TBCD EMSY BRINP1 FMOD
ACP6 GATA2 SCNM1 NINJ1 MAP3K9 SKP2 HIBCH RASD1 HIGD2B HYAL2 RNF157 RC3H1 SYT12 CLGN CHID1 RRP8 LEMD1 ATOX1 MEN1 PER2 VCPIP1 GBA2 PRDM11 ARF6 SIAH1
ST8SIA1 H3-5 ZNF655 COQ10B EXOSC6 AIDA PDE4D XDH CTDP1 UNC5C C2CD2 PIAS3 DDIT4L NR1H4 ANGPTL4 GMPS KDM1A RIIAD1 EIF2D CHAC2 SLC22A8 GLUL KLHL24 STK32B PRXL2A
FASTKD5 HTRA2 ACSM3 CYCTP NRIP1 FCSK RASA1 CCNYL3 MKNK2 ZNF8 IGDCC3 JAK2 RARS2 ABRACL POMT2 PLEKHG5 TGM2 AKAIN1 GPC6 NT5E FARP2 CGRRF1 STRADB TUBB4B SDF2L1
IQSEC2 MRPL44 FANCM PRSS54 MROH1 PIM3 SPIRE1 BCOR SERF2 CSPG4 WNT2 TCF7L1 PLK4 DNMT1 LMO3 ABCG4 RNF17 PAQR7 STRIP2 CAMK4 SACK1D PLAGL2 PPM1D AARS1 TMOD3
CCDC86 TPRN TRA2A NTPCR PCSK9 KCNJ3 INSM1 KLF4 CCDC24 XPO5 TMEM74B PRMT8 TBPL1 DERL3 NDUFC2 MIGA2 SMIM7 IGSF23 SMIM3 PAXIP1 PSENEN CDH7 TRPC4 LDOC1 SHC4
CDC7 BCL11A PARS2 PTPN2 GLRB GIT2 FARSA PHF13 MIPEP FRAT1 PITPNM1 LDHB MTHFD1 ID1 L3MBTL3 TNIP2 LRRC61 GNG4 PDE12 PPTC7 POMGNT2 MERTK LSM10 SCAP PDGFA
LRRC8C SCLT1 PRDM2 SUGP1 MAB21L1 ASIC1 CCNE1 ENC1 BTBD1 GMPR VWF DDX46 NRROS MRPS23 ARMH4 TIMELESS CDC73 KCNN1 ZNF780B ITPK1 LPP FBLN1 RNF217 MFSD12 CDK16
CDKN1A ECI2 ZNF281 POLR3E NXN CRIP1 MGAT4A IL20RA NDUFB2 SAP30 WFS1 ATL2 TM4SF5 NAA15 FRMD3 UBE2Z MTHFD1L ABCB10 SPINK8 AKAP5 PTPN12 SULT1A3 CERS5 RANBP10 DNAAF8
RIPK1 LDLR NOSTRIN UNG COL23A1 MOGS GSPT2 DAP3 HDGFL2 VSTM5 SAC3D1 RSPRY1 DMRTB1 LUC7L3 PGP SMAD7 PPP1R3G ARHGAP24 ZBTB34 ATP5IF1 WDR19 ADCY3 DCAF10 FKBP5 TLCD4
FAM78A CYBB NDUFS4 ZBTB8B PRKD2 NCF1B PRICKLE2 CTTN ZNF189 CITED4 RHNO1 VPS26C PDZD2 VMA21 FN1 RCAN1 UBE2J2 ENDOG MMP15 COG1 FDFT1 SLC22A7 TRAPPC14 TTI1 ZNF503
MPPE1 DOCK6 ZFPM1 SDHAF4 BCL9L TSC22D3 TYW3 ICA1L NDUFS8 E2F1 CYP2C19 SGK1 RUSC1 TRMT6 DRP2 ODAM SEMA4F XBP1 CEP85 TAF9 SERF1A ZNF260 TRAPPC6A ANKRD24 SOS1
NDUFA3 TMEM230 CCNYL2 DNAJC19 FDX2 SESTD1 WIPF3 FRMD6 FASTKD3 INHA AIFM1 HCK EXOC6 KIAA2013 KBTBD8 ZBTB2 TMEM117 H3C13 AFG3L2 FZD4 AZIN2 TMEM82 FLVCR1 NAGK POLG
ZGLP1 RNF125 PRDX6 MFHAS1 DHODH MLLT3 FAM156A GTPBP3 LAMTOR1 PKP2 ZBTB9 ING2 ARMC2 RHPN2 FBXL20 DDX25 TNFRSF25 SOX13 MFSD2A ZNF436 TMPRSS6 ZNF780A FKBP1A KLHL25 ASB8
HSD17B4 CAVIN1 NRBF2 ZNF585A RNASEK CENPS-CORT DGKD USP36 PLXNA2 PXYLP1 MYO5B MIF MIS12 KIFC3 TEX10 USP2 ACSL5 NUP98 CNTN1 GSTO1 POM121B AJAP1 DUSP5 FMN1 ADRB2
PALM2AKAP2 CHSY1 COQ8A MB21D2 TTPAL DMD PURG RPAIN MYCBP TMEM263 PAG1 FBXW7 CYB561A3 EHD1 RBM12B HAGH TIAM1 CAPG TMEM150A SOX5 FLRT2 MCM3 GLI1 CCS RNF26
DNPEP ZBTB47 ZC3H12C ZRANB3 DAD1 TUBA1B NPY5R INKA2 NFKBIA ZNF526 PLXNA4 FH SQLE TUBA1A PRMT6 CRTAC1 GPR146 PHF10 CAPN7 TEX30 RASSF10 COPRS CDC45 BTBD6 DAGLB
PRKCB CCDC28B TTYH3 TIMM44 BCAT1 UQCRH PIGBOS1 NOP2 CSNK1E ZNF622 MVD FABP5P3 HINT1 SULT2B1 SLC9A6 UQCR11 SLC27A3 TMEM204 APH1A TFCP2L1 SRPRB POLDIP3 STARD8 DTX2 TXNRD2
LMLN ISLR BDP1 KCNN2 UQCR10 ZCCHC17 EGLN2 HSD17B10 MXD4 SMYD1 HSPB3 PEX11B MLIP BANP SCAF8 HAUS3 AEN KLHL28 ADAM12 CDK13 SAYSD1 PLIN4 PTCD2 RCSD1 GAPVD1
SLCO4A1 PTDSS2 STAU2 RLIM RAF1 SACM1L RASL10A SLC35F4 PPM1F TSNAX MIMS1 COL3A1 FGD1 CDS1 CBY1 TBC1D32 GSKIP NMD3 DLAT KBTBD3 NTAN1 EXOC4 ZSWIM3 ZDHHC3 ZNF469
RASGRF2 FBXO34 OAF MCHR1 HRH3 POM121 ARMC6 KCND3 ARHGAP39 TUBA4A SCFD2 RHEBL1 WASHC2C NIFK KATNAL2 EEF2K KAT2A OBI1 H2AZ1 OR51E1 FBXW8 ADCYAP1 B4GALT2 GREB1L ACVR2A
MCTP2 NANS GJA4 FBXO42 MCM4 ASB11 NCAPD2 TUBE1 GRK6 ATP2B3 ADGRL3 RHBDF1 PCIF1 GPC5 MAP3K10 PPIF STAC3 KLHDC8A HOMEZ SAFB PER1 TTYH1 SLC7A6 USP50 IDH2
PCCA SPMIP11 HR ELMO2 NUDT16L1 MRPL34 SLC26A6 FBXO31 MRPL11 NR2F6 H2AC4 PTGS1 TAF6 STIMATE KANK3 GPI CPT2 UBN2 KDM5C STPG1 MPP7 TRAPPC1 MXRA7 CLIP1 DCLRE1B
CGGBP1 EPHA2 PPP1R13B TMEM256 CDCA4 CD164L2 PGR ST8SIA6 OLA1 RFC2 ZNF2 QARS1 UTP4 ASPH HAS3 EEF1AKMT1 MZT2B HDHD3 TUFM CERK PDE7A MRM3 WAC KCNG1 COPS7B
ACACB PHYHD1 HPS4 TMED4 MTOR DRAM1 SLC61A1 ZBTB11 FAM227B MYORG NDUFV3 NCBP2AS2 KCNJ10 MMD2 CPSF4 KRTCAP2 MPV17 NOP10 GRN GGNBP2 PHF23 KCTD6 VPS4B PHF14 NT5M
CANT1 PLCB4 GID4 ATG4D DCTN1 KCNU1 TADA2A TSSK2 GCH1 SIRT5 RFX7 NUDCD3 ANKRD33B ICE1 MYCBP2 AMER3 PITX3 SLC25A34 SUGP2 FBXO33 JSRP1 WSB2 ING1 ETS1 CELF4
TRAF6 CISD3 AACS TCIM TIMM10B DNAH17 PRKN CHKA SGCB RERG KCNK6 CKLF NCF1C DUSP7 SDHA NXPH2 S100A10 LNX2 PARP1 HEPH FAM217B PIGL VPS37A KCNA5 TLN1
STARD4 SLC25A19 PRKG2 IL2 CBLB SHISA5 FABP5 RPP21 NARF SMC5 CBFA2T3 CADM3 RBMS2 SLC45A4 KLF9 POLDIP2 MACROD2 RAB40C PLCXD2 ZAP70 MTUS2 DNAI1 UQCRHL CHGA PDE3B
F13A1 STRBP CAMTA1 GLB1 ATP6V1E1 CENPM SERF1B ENDOU TDRD3 RWDD4 FMO2 WBP1 RPP25L TCN2 POLR3K NSMF KDM2B ZNF592 SFTPC GRAMD1B LURAP1 MT1X MSH6 POLRMT INTS8
MON1A COX5A CROT NIN CLMN ACOT11 CCM2L KLF6 CCNJL H3C14 EBF2 POC5 MMACHC KCNMB2 SH2D3C PXDC1 SOX12 UGDH PTPRJ SIRT3 TMEM218 ADCY9 NSG1 ATG101 NDUFV1
ATP2A2 BTBD3 CIART TBC1D4 GSTM3 CCND3 TTC21B B3GALNT2 NDUFA12 OTUD5 ALKBH4 IFFO2 PGM1 IL7R SMS CAMKK1 SLC7A4 KPNA2 DPYSL3 RNF24 WDR44 PLEKHF1 SCRG1 ARHGAP18 ZXDC
CEP43 TINAGL1 BICD2 TNFRSF11A ENAH UROD YTHDF1 CCND2 PTPN9 SYT7 PUS1 HBEGF NXT1 DTYMK YWHAB JAKMIP1 ELOA CDK5RAP3 COX7A2L AP1G1 HECTD2 COL8A1 KCNV1 KBTBD7 CCDC102A
FIP1L1 NT5C ELAVL2 ABHD18 FBXO10 ACER2 TIPARP TRIO DNAJC21 GALNT7 PALD1 POU3F2 TMEM147 EOLA1 POLR1D BCL2 TSPAN4 JPT1 MAP3K4 PTBP2 WNT9A IQCE NXPE3 UQCC2 SLC25A18
RNF8 EIF4EBP3 CTSA PHF7 THAP2 RNF166 SLC41A1 DNAAF10 ZBTB16 FKBP1C PDSS2 LAMP5 SMPD4 KLHL22 OTUD7B EDEM3 FEN1 ANK1 DDX10 NBEAL2 PIGT SDF2 EDDM13 AHNAK MFN1
LLGL2 ZNF251 REEP5 SPEG PPP6C CHMP1B GNE PTRH2 CDK5R1 CHCHD6 PPFIBP1 MGP MAD2L1BP TEKT4 DOLK IPMK CCNY TIGD2 CCDC28A SLC4A11 HES5 NEDD9 TRIM27 RBM10 GPR153
TNMD INSL5 TCF19 MCL1 NUDT22 SLITRK4 NAA30 CCDC6 NME5 NRXN1 RBM3 ADCY8 DGKZ SNAI3 FBXO28 PLA1A GNG13 SMOX VASN IFT43 ESAM PNPLA2 AMACR OST4 SMCP
BBLN LAMTOR5 NUDT8 EIF1B RNF170 GPR135 NDUFC1 DUSP6 EDEM1 RALYL RAB3IP NME1 CIPC GJB6 CTU1 SHROOM2 HELZ2 WAPL MYL12A BCS1L THAP12 BCL6 KCNC1 COX7A2P2 CCM2
SCN5A WASHC2A LIG4 PPP1R2B IKZF2 FBXO16 TNIK FGF9 PARD6A POM121C NUP50 FAM117A TPRG1L POLH PPRC1 NUS1 BMP7 DUSP15 P2RX3 RAP2B MRAP2 REPS1 SNX22 DANCR ZNF354C
RBBP6 PSMB10 IFNGR2 GPSM1 HMGN3 CNTNAP2 BHLHE40 PLEK2 KNDC1 BTNL9 SEC61B EIF2B2 NDUFAF4 DEXI CHRDL2 NDUFA13 MANSC1 SLC35A5 TCEA2 SUPT3H DIRAS2 ARL4D HCFC1R1 KCNH5 RMP64
P4HTM PTCHD1 PSTK ODF2 HNF4A TLCD1 GPT2 HEMK1 CYB561 RBM15B CARNMT1 STEAP2 FRRS1 DMAC1 P2RY6 MRTFA NHP2 TSC22D1 HEMGN C1QBP HROB SUV39H2 ZNF703 ITIH5 ATXN10
SVIL CCDC22 MRPL33 ESYT1 KCNQ4 EIF1AX DYRK2 SDC4 MANF RHBDD3 ATP5PD SERPINA5 MARCKS FANCB PGLYRP1 SRGAP2 GIMAP1 CREBZF APRT GLI2 OXLD1 GART CHRNA4 RAP2C CBR3
DCDC2B LFNG ST7L IDH3G FAXC LHFPL5 NDUFC2-KCTD14 PLEKHF2 RNF168 RPL31 LUZP1 PPP1R13L ATP10A PLEKHA8 KLHL8 LRRFIP2 RNF11 LIMD1 NEFH HTRA1 RPS6KA1 DNAJC4 SUN2 NTHL1 UBE2T
FSTL1 CPEB2 GSTT1 TIMP4 LRRC42 H2AC8 ZNF24 RRS1 PCGF6 IDH3B ZNF420 PIGX TMEM25 CAMKK2 NDUFB6 IFT27 AFG2A LIMK2 MYL12B PLPP6 RAPGEF3 ZYG11B EMC9 TSC22D2 GALE
CLTA XPC SMIM26 CLEC2L PTCHD4 ZNF667 PAPOLB ZIC3 ARHGAP44 EVA1A KCNF1 GRPEL2 ANKHD1 TACC2 MIEN1 TRMT61A BCAR1 LYPLAL1 RHPN2P1 ZBTB17 LMAN1 CKS1B TNKS2 SMYD4 SLC8A1
PPP3R1 SHLD1 SULT1A1 CYFIP1 NR6A1 SPRY4 BACE1 WNK2 MTMR14 SYDE2 WDR75 CYB5B VPS37D UCKL1 SLC25A36 KLF2 FN3K FAM184B FASTKD1 PEX6 CEP78 CRISPLD2 TRIM45 SLBP PLEKHA8P1
CDH22 PHIP TZMP1 ZNF566 STX3 LSR SETD4 ATP13A2 PANK1 CABLES1 PVALB CAMSAP3 FBXL18 DUS1L BTF3 PPP1CC CORIN GLYCAM1 HINT2 SOX17 POSTN ZNF48 THYN1 HIVEP3 CSNK1G3
TAMALIN PAGR1 RSPH9 CELSR2 SF3B5 CCDC184 CCNG1 GPR83 IFI35 ATP5MC1 SMARCD2 ZDHHC6 ANKRD34B WDR33 CCPG1 MCRS1 RMDN1 PREB CYTH3 DYRK3 PPARA ERICH3 LASP1 TNK2 RGS3
GLRA1 FKBP1B ITGA10 GNS MDH2 NOTCH1 MRPL41 COG8 HLA-DQA1 NDST3 EPHA5 FAM120A POLR1G UNC119B HSD17B11 LGI2 DNAJC2 TENT4A TOMM34 SNRNP25 PRODH HCFC2 GUCA2B PRF1 POLR2L
KCTD9 PPP1R2 SVBP NF2 KCNAB3 HSPA12B ZC2HC1C SUCLG2 ARRDC1 TRMT5 FLT3 SNCB PRDX2 LAMTOR3 AMN TTLL5 ZDHHC16 CD8A NCF1 NDUFB8 ARK2C IFT122 MFAP3L MAP4K1 COX6B1
USP48 ATP5MF IL1RAP FAM156B TCERG1L SULF2 ZBED5 INAFM2 COL14A1 HAPLN1 UAP1 NTNG1 RIPOR1 SMAD1 NICN1 MRPL30 HIF3A CENPS TUBB CHMP5 RAB33A MAP3K8 RHOBTB2 IQCB1 CAPN15
SYNJ2BP RAB26 CEP164 RABEPK TMEM88 TMEM150C ELP3 UBA6 RIN1 ITSN1 ZNF585B RHOU PAQR8 PRMT9 SEMA3G IGKC BIRC2 HTR1D CTXN2 EGFL6 FZD3 GLRX5 CSTB SOD1 CTPS1
TOLLIP ROMO1 SNX24 NDUFA11 CDC42SE1 SYT1 PCNX4 AGRN HIGD2A AFAP1L1 DYDC2 ANKHD1-EIF4EBP3 PRELID1 FAM20B NUBPL SLC2A1 LYAR ANKRD23 UBXN7 WDR3 PATJ IMPDH2 WEE1 DTNBP1 PRPS1
LORICRIN DPY19L3 CPLX1 CD14 CZIB PLEKHS1 SRR L2HGDH ETHE1 ANKRD39 AKR1B1 EIF1AY GIMAP6 RNF115 SULT1A2 GBP7 RASL11B KLC4 RCL1 SPCS3 SKOR1 TUBB2A VIT ERC2 KLHL32
ORAI3 NHLH2 TMPO RPS6KA5 INTS5 FBXO3 TXN LDHA TMEM219 H3C15 ARHGAP42 ACBD7 RCOR3 SLC11A2 RALB ABCC4 UPP2 LRBA ZNF318 LHFPL6 GABARAPL2 CENPE ZNF800 CEBPD TMEM107
SLC41A2 FGFR3 TTC39C KLHL9 CCDC134 LZTS2 UBTD2 CYP2C9 ZNF276 SLC44A2 CASTOR1 TM7SF2 BZW2 LDLRAP1 C1QB RAMP2 ENHO PPP1R2P1 PTTG1IP ANKRD29 CLIC6 RIOK3 TRAPPC2L CRH RNF207
PRP4K VPS13A STAB1 TRIQK MZT2A STUB1 ETNPPL RNASEH2C DCTPP1 UTP15 SALL3 KDM5D EOLA2 CEP76 ZFP30 DBNDD1 TMEM191B ARHGAP6 BAG5 GBP4 RASGRF1 IGFBP3 ZNF235 COPS9 C1QTNF12
ASZ1 ANKRD27 CETN2 TRIM2 LRRC14 SPACDR SCAF4 USP42 BRK1 TYSND1 TPK1 PGK1 DENND3 MSH2 TTC13 ESRRG ABCG2 COPS6 FBLL1 H3-3A RIOX1 HLA-DQA2 SELENOH FOXO3 MARCHF2
SNX7 CMTM3 CPEB4 TMEM191C BDH1 STYX VDAC3 DOCK9 GOT2 PCMT1 DOK7 KCNMB4 WDR81 TRIB2 RGCC PCDH10 OMA1 PLEKHH3 SLC35B2 SORBS2 EDIL3

Gene set: Genes Down-Regulated In Influence Of Hsp90 Inhibitor On Expression In WT Mice GSE29681
Study: GSE29681
